# Genes Up-Regulated In Parkinson Disease Markers In Human Substantia Nigra GSE26927

Organism: Homo sapiens
Source: Enrichr library HDSigDB Human 2021
Set type: gene signatures collected for Huntington's disease research
Resource: https://www.hdinhd.org/

Genes (1252):
AAAS, AAR2, ABCA2, ABCC10, ABCD1, ABCG2, ABHD12, ABHD15, ABHD16A, ABHD17B, ABHD6, ABL1, ABTB2, ACADVL, ACAP3, ACIN1, ACSL1, ACSS2, ACTL6A, ACTN2, ACTN4, ACTR5, ADAM15, ADAMTSL2, ADAMTSL3,
ADAT3, ADCK5, ADGRA2, ADGRF5, ADH1A, ADH1B, ADH1C, ADIPOR2, ADNP, ADO, ADORA3, AFAP1L1, AFAP1L2, AFG3L1P, AHSA2P, AKAP17A, AKAP17BP, AKT2, ALDH16A1, ALG13, AMH, ANAPC16, ANAPC5, ANGEL1, ANKFY1,
ANKRD10, ANKRD13A, ANKS1A, ANKZF1, ANLN, ANPEP, ANTKMT, ANXA2R, AOAH, AOPEP, AP1G2, AP5B1, APBA3, APEX2, APLP1, APOD, APOL1, APOL2, APOL3, APOL4, ARAF, ARAP1, ARAP3, ARHGAP1, ARHGAP17,
ARHGAP22, ARHGAP27, ARHGAP33, ARHGAP9, ARHGDIB, ARHGEF1, ARHGEF18, ARHGEF2, ARHGEF7, ARIH2, ARL6IP4, ARPC5, ARRDC2, ARSA, ASPRV1, ASTE1, ATG16L1, ATG16L2, ATOH8, ATP13A1, ATP6V1E2, ATP8B3, ATXN7L2, AUP1, AVP,
AXIN1, B3GAT1, BACH2, BAIAP2L2, BCAT2, BCL2L12, BCL6B, BCL9L, BEST1, BET1L, BGN, BICD2, BICRA, BIN1, BIN3, BLMH, BMI1, BMP1, BNIPL, BOK, BRAT1, BRD1, BRD3, BRICD5, BRPF3,
BTBD7, BTBD8, BTG1, BTNL9, CA2, CAD, CALCOCO1, CALHM2, CAPN15, CAPN3, CARD10, CARD6, CARD9, CASP2, CAV1, CAVIN1, CAVIN3, CBFA2T2, CBS, CBX2, CBX4, CCDC142, CCDC174, CCDC97, CCM2L,
CCN2, CCNK, CD22, CD37, CD9, CDA, CDAN1, CDC20, CDC25B, CDC42EP1, CDC42EP2, CDCA8, CDH26, CDH5, CDK10, CDK18, CDK2AP2, CDK3, CDK4, CDK5RAP3, CDKAL1, CDKN1C, CDR2L, CEBPA, CELSR2,
CEMIP2, CENATAC, CENPT, CEP85, CERS2, CERS4, CES4A, CFD, CFLAR, CHFR, CHKA, CHN2, CHRAC1, CHRNA10, CHST12, CHST14, CHTF18, CHTOP, CHURC1-FNTB, CIDEB, CKLF, CLASRP, CLDN11, CLDN15, CLDN5,
CLDN9, CLEC14A, CLEC5A, CLK2, CLN3, CMKLR1, CMTM7, CMTM8, CNKSR3, CNN2, CNNM3, CNOT3, CNP, CNPY3, CNTN2, COA8, COL16A1, COL18A1, COL6A2, COL7A1, COL9A3, COLGALT1, COLGALT2, COMMD3-BMI1, COMMD9,
COPA, COQ5, COQ8A, CORO1B, CORO7, COXFA4L2, CPA2, CPA4, CPNE1, CPNE2, CPOX, CPSF1, CPT1B, CPZ, CRAMP1, CREB3L2, CREBBP, CRTC2, CRYGS, CRYZL1, CSF1R, CSF2RA, CSK, CSNK2A1, CSNK2A2,
CSNK2A3, CTAGE1, CTAGE15, CTAGE4, CTAGE6, CTAGE8, CTAGE9, CTBP2, CTCF, CTDSP1, CTNS, CTRL, CTSK, CTTN, CUL7, CUL9, CWC25, CXXC1, CYB561A3, CYP1A2, CYP27A1, CYTH1, DBR1, DDRGK1, DDX17,
DDX39A, DDX54, DENND5A, DFFB, DGKD, DHCR24, DHX16, DHX34, DIDO1, DIP2A, DLL1, DMRT2, DMWD, DNAH17, DNAJC30, DNASE1L2, DNHD1, DNM2, DNMT1, DNMT3A, DOCK10, DOCK6, DOCK9, DOHH, DPEP2,
DPF2, DSCAML1, DTX2, DUS1L, DUS3L, DUSP18, DUSP22, DVL2, E2F4, ECH1, EDC3, EEPD1, EFHD1, EFNA4, EIF1AD, EIF2B1, ELAVL3, ELF1, ELF4, ELMO3, ELOVL1, EMILIN2, EML3, ENG, ENPP2,
ENPP6, EP300, EP400, EPAS1, EPB41L2, EPC1, ERBB3, ERCC3, ESAM, EVA1B, EVA1C, EXD1, EXOSC10, FAM120B, FAM124A, FAM171A1, FAM193B, FAM222A, FAM222B, FAM234A, FAM241A, FAM53A, FAM53B, FAM78A, FAN1,
FBRS, FBXL12, FBXL6, FBXO32, FCGRT, FCHO1, FCSK, FGD3, FGD5, FGR, FHIP2B, FHL3, FHOD1, FKBP5, FLI1, FLII, FLNB, FMO3, FMO5, FNBP1, FNTB, FOXC1, FOXD1, FOXF2, FOXL2,
FOXS1, FRAT1, FRMD5, FRMD8, FRMD8P1, FSCN1, FUT4, FUZ, FXYD5, FYCO1, GAA, GAB1, GAL3ST1, GAL3ST4, GALNS, GALNT6, GARRE1, GAS1, GAS7, GATA2, GATAD2B, GCC1, GDPD3, GGA1, GGA2,
GGA3, GGT1, GGT2P, GGT3P, GGT7, GGTLC1, GGTLC2, GGTLC3, GHDC, GHSR, GID8, GIMAP1, GIMAP4, GIMAP5, GIMAP6, GIMAP7, GIMAP8, GJC2, GLCE, GMEB2, GNAI2, GNE, GNG11, GNG7, GNG8,
GOLGA1, GOSR2, GPER1, GPIHBP1, GPN2, GPR37, GPR62, GPS2, GPSM3, GRN, GSDMD, GSN, GTF3C2, GTF3C5, GTPBP6, GUCA1B, GUSB, H2AX, H2BC11, H2BC13, H3-3A, H3-5, H6PD, HAGHL, HAPLN2,
HAS3, HAUS3, HEATR1, HEATR3, HERPUD1, HEXD, HHEX, HIP1, HIP1R, HM13, HNRNPAB, HNRNPC, HNRNPCL1, HNRNPCL2, HNRNPCL4, HNRNPM, HOMER3, HOMEZ, HOXD1, HPN, HSD17B1, HSD17B3, HSPA12B, HSPA2, HYAL2,
ICAM2, IDH3B, IDH3G, IDUA, IFITM2, IFITM3, IFNGR1, IFRD2, IGFBP3, IGFBP7, IGSF11, IKBIP, IKBKB, IKBKG, IL17RA, IL27RA, ILK, INF2, INKA1, INO80, INPP1, INTS11, INTS3, INVS, IP6K3,
IRF5, IRF9, ISG20L2, IST1, ISYNA1, ITGA10, ITGA2, ITGA5, ITPK1, ITPR3, JADE2, JADE3, JAKMIP3, JMJD7-PLA2G4B, JMJD8, JPT2, JUP, KANK2, KANK3, KANSL2, KATNIP, KCNJ2, KCNK1, KCNK12, KCNN2,
KCTD5, KDM2B, KDM3B, KDM4C, KEAP1, KEL, KHDC4, KHNYN, KIAA0319L, KIF13B, KIF19, KL, KLF11, KLF13, KLF15, KLF2, KLF6, KLK1, KLK6, KMT2B, KMT2E, KMT5C, KNOP1, L3MBTL1, LAMA5,
LAMC3, LAMP2, LARP6, LAS1L, LBR, LCN15, LDLRAP1, LEF1, LEMD2, LGALS3BP, LGALS9, LGALS9B, LGALS9C, LHPP, LIG1, LIG3, LIMS2, LIPA, LIPE, LLGL1, LMF2, LPAR2, LPAR5, LPIN3, LRATD2,
LRCH3, LRCH4, LRP10, LRP2, LRP5, LRRC1, LRRC14, LRRC8C, LRRC8D, LSM2, LSS, LTB4R, LTBP3, LTBP4, LUC7L, LY6G5C, LYG1, LYL1, LZTS2, MAF, MAF1, MAGED2, MAML1, MAN2B1, MAN2C1,
MAP3K11, MAP3K3, MAP4K2, MAP7D1, MARK2, MARVELD2, MAT2A, MAU2, MBD3, MBD6, MBP, MBTPS1, MCM3, MCM3AP, MCM5, MCM7, MED18, METTL17, MEX3D, MFAP3, MFGE8, MFNG, MGAT1, MGAT4B, MIA,
MIA2, MICAL1, MICALL2, MID1IP1, MLKL, MLLT10, MLLT6, MOGS, MON1B, MRGPRF, MRI1, MRPL43, MRPL48, MRPS5, MRRF, MSANTD2, MSH6, MST1, MST1L, MT1X, MT2A, MTA1, MTCL2, MTG1, MTMR11,
MTSS1, MUS81, MUTYH, MVB12B, MXD4, MYADM, MYH3, MYH7B, MYH9, MYLIP, MYLK, MYO1C, MYO1D, MYO1E, MYO1F, MYO9B, MYRF, MZF1, NAA60, NAALADL1, NADK, NADSYN1, NAGK, NBR1, NCF1,
NCF1B, NCF1C, NCF4, NCOA6, NCOR2, NCSTN, NDE1, NDRG1, NEIL1, NELFA, NELFCD, NEMP1, NFASC, NFIC, NFKB1, NFX1, NIBAN2, NKX2-2, NKX6-2, NLRP9, NME3, NMNAT1, NOL12, NOP2, NOS3,
NOTCH1, NOTCH4, NPC1, NPFF, NPRL2, NPTX2, NR2C2AP, NRM, NSD1, NSMAF, NSUN5, NSUN5P2, NUAK1, NUDT13, NUMA1, NUP160, NUP188, NUP214, NUP62, NUP85, NXF1, OAF, OLIG2, OR10AG1, OR7A10,
OR7A17, ORAI1, OSBPL7, OTULINL, P2RX4, P2RX7, P3H1, P3H2, P4HTM, PABPC4, PACS2, PAGR1, PAK4, PALD1, PAN2, PAPSS1, PAQR4, PARP10, PARP12, PARP4, PARVG, PATL1, PAXIP1, PCBP1, PCBP2,
PCDHGC4, PCED1A, PCGF2, PCID2, PCIF1, PCSK7, PDCD2, PDE7A, PDGFB, PDGFRB, PECAM1, PELI1, PEPD, PFAS, PGM5, PHACTR4, PHC2, PHF12, PHF19, PHF2, PHF5A, PHLDB3, PHLPP1, PHRF1, PHYKPL,
PIAS4, PIDD1, PIEZO1, PIEZO2, PIGG, PIGM, PIGO, PIK3CG, PILRB, PIP4K2A, PIP4K2C, PIWIL2, PKD1, PKD2L1, PKN3, PLA2G4B, PLA2G4C, PLAC9, PLCG1, PLCG2, PLEC, PLEKHG3, PLEKHG4, PLEKHM1, PLIN3,
PLOD3, PLPP1, PLPP2, PLXNB1, PLXNB3, PLXND1, PNLDC1, PNPLA2, PNPLA6, PNPLA7, POFUT1, POGK, POGLUT2, POLD1, POLDIP3, POLE, POLG, POLG2, POLM, POLR2F, POMGNT1, POMT2, POPDC1, POU2AF1, PPM1D,
PPP1R16B, PPP2R3B, PRAM1, PRDM8, PREX1, PRKCH, PRKCSH, PROM2, PROSER3, PRPF3, PRPF31, PRR14, PRRG1, PRUNE2, PSEN1, PSKH1, PSME1, PSRC1, PTBP1, PTH1R, PTOV1, PTPN23, PTPRB, PUS1, PWP2,
PXK, PYROXD2, QRICH2, QSOX2, QTRT1, RAB12, RAB32, RAB40A, RAB40AL, RAB40B, RAB8A, RAB9A, RAF1, RALGDS, RAMP3, RANBP10, RAPGEF1, RASGRF1, RASGRP2, RASSF1, RAVER1, RBCK1, RBM22, RBM33, RBM4,
RBM4B, RBM5, RCC2, RCE1, RCSD1, REC8, RECQL4, RECQL5, REEP4, RELA, RELN, REPIN1, RFFL, RFNG, RFWD3, RFX1, RGCC, RHBDF1, RHBDF2, RHOG, RHOT2, RING1, RIPK1, RIPK3, RMC1,
RNASEH2A, RNF114, RNF130, RNF135, RNF144A, RNF166, RNF220, RNPEP, RNPEPL1, ROBO4, RPIA, RPS6KA2, RPS6KA4, RPS6KB2, RRP1, RRP1B, RTKN, RTN4R, RTP4, RUFY1, RUNX3, SAMHD1, SATB2, SCAMP2, SCAMP4,
SCARF2, SCCPDH, SCLY, SCNN1G, SCRIB, SDF2, SEC24C, SEC31B, SELENOO, SELENOP, SELENOS, SEMA4D, SEMA6A, SERPINB6, SESN1, SETD1A, SETDB1, SF1, SF3A2, SF3B4, SFSWAP, SFT2D3, SGF29, SGK1, SH2B3,
SH2D3C, SH2D6, SH3BP4, SHISA2, SHKBP1, SHMT1, SHROOM1, SIPA1, SIRT2, SIRT7, SKI, SKP2, SLC10A3, SLC12A9, SLC15A3, SLC15A4, SLC17A9, SLC22A15, SLC22A23, SLC23A3, SLC25A29, SLC26A6, SLC27A1, SLC29A3, SLC2A9,
SLC31A2, SLC35A5, SLC35D2, SLC35E2A, SLC35E2B, SLC44A1, SLC45A3, SLC4A2, SLC52A3, SLC5A11, SLC66A3, SLC6A9, SLC71A2, SLC75A1, SLC7A9, SLC9D1, SLCO2A1, SLCO2B1, SLCO3A1, SLFN11, SLFN13, SMAD6, SMARCD1, SMARCD2, SMG9,
SMIM3, SMOC1, SMPD4, SMTN, SNIP1, SNRNP70, SNX29, SNX29P2, SORT1, SOWAHA, SOX10, SOX12, SOX13, SOX17, SOX18, SOX8, SP1, SP140, SP140L, SP2, SPSB3, SPTBN5, SPTLC2, SRPK3, SRRM2,
SRRT, SRSF6, SS18L2, SSH3, STAMBP, STARD3, STARD8, STAT2, STAT6, STK10, STK11IP, STT3A, STX16, STX2, SULT1A1, SULT1A2, SULT1A3, SULT1A4, SUN1, SUN2, SURF4, SWSAP1, SYK, SYNDIG1, SYNE3,
SYNJ2, SYPL1, SYVN1, TAF1C, TAF4, TAF5L, TAGLN2, TAL1, TAPBP, TBC1D10C, TBC1D2, TBC1D9B, TBX3, TCF15, TCF3, TCHP, TCIRG1, TEAD2, TEAD4, TECR, TEP1, TEPSIN, TESK2, TFAP2E, TFEB,
TGFA, TGFB1I1, TGFBR2, THAP11, THOC6, THSD1, TIE1, TIMELESS, TINAGL1, TJAP1, TLE4, TLN1, TM9SF1, TMC6, TMEM109, TMEM139, TMEM140, TMEM165, TMEM170A, TMEM171, TMEM179B, TMEM184B, TMEM204, TMEM243, TMEM258,
TMEM39A, TMEM39B, TMEM42, TMEM43, TMEM50B, TMEM52B, TMEM63A, TMEM79, TMEM87A, TMUB1, TNFAIP1, TNFRSF14, TNFRSF25, TNFSF10, TNFSF13, TOP3B, TOR4A, TP53I13, TP53INP1, TPCN1, TPD52L2, TPRN, TRA2A, TRABD, TRADD,
TRAF4, TRAFD1, TRAM2, TRIM13, TRIM28, TRIM38, TRIM56, TRIM68, TRIOBP, TRMT1, TRNAU1AP, TRPM6, TRRAP, TSEN54, TSPAN14, TTC27, TTF2, TTYH2, TUBA1C, TUBGCP6, TVP23B, TVP23C, TVP23C-CDRT4, TWNK, TYK2,
U2AF2, UAP1L1, UBA7, UBE3B, UBIAD1, UBN1, UCKL1, UCP3, UGGT1, UGT8, UHRF1, UHRF2, UNC13D, UNC5B, USP21, USP32, USP6, UTP6, UXT, VAMP3, VASH1, VEZF1, VHL, VIPR1, VNN1,
VPS26C, VPS37B, VPS37C, VWA1, VWA2, VXN, WASH2P, WASH3P, WASH4P, WASH6P, WASHC1, WDR20, WDR24, WDR59, WDR81, WDR90, WDR97, WFIKKN1, WHRN, WRAP73, XPC, YBX1, ZBED4, ZBTB14, ZBTB16,
ZBTB17, ZBTB46, ZBTB9, ZC3H10, ZC3H18, ZCWPW1, ZDHHC11, ZDHHC11B, ZDHHC12, ZDHHC14, ZDHHC7, ZDHHC8, ZDHHC9, ZFYVE19, ZFYVE26, ZIC2, ZKSCAN3, ZKSCAN4, ZKSCAN7, ZKSCAN8, ZNF142, ZNF2, ZNF202, ZNF212, ZNF274,
ZNF282, ZNF3, ZNF341, ZNF366, ZNF384, ZNF429, ZNF446, ZNF488, ZNF511, ZNF524, ZNF526, ZNF532, ZNF551, ZNF574, ZNF607, ZNF655, ZNF688, ZNF689, ZNF692, ZNF746, ZNF775, ZNF852, ZNF880, ZSCAN20, ZSWIM8,
ZXDC, ZZEF1

Study: GSE26927
